Organism: Homo sapiens
Source: Harmonizome dataset LINCS L1000 CMAP Signatures of Differentially Expressed Genes for Small Molecules
Set type: small molecule perturbation
Association: gene-small molecule associations by differential expression of gene following small molecule perturbation
Measurement: gene expression by L1000 assay

Increased expression (93):
- 1060P11.3
- ALDOC (aldolase, fructose-bisphosphate C)
- AREG (amphiregulin)
- ASNS (asparagine synthetase (glutamine-hydrolyzing))
- ATF3 (activating transcription factor 3)
- ATP1B1 (ATPase Na+/K+ transporting subunit beta 1)
- BHLHE41 (basic helix-loop-helix family member e41)
- BTG1 (BTG anti-proliferation factor 1)
- CBLB (Cbl proto-oncogene B)
- CCN2 (cellular communication network factor 2)
- CD24 (CD24 molecule)
- CD47 (CD47 molecule)
- CD55 (CD55 molecule (Cromer blood group))
- CD9 (CD9 molecule)
- CDK19 (cyclin dependent kinase 19)
- CST1 (cystatin SN)
- CYP51A1 (cytochrome P450 family 51 subfamily A member 1)
- DDIT4 (DNA damage inducible transcript 4)
- DHCR24 (24-dehydrocholesterol reductase)
- DHCR7 (7-dehydrocholesterol reductase)
- DUSP1 (dual specificity phosphatase 1)
- DUSP3 (dual specificity phosphatase 3)
- DUSP4 (dual specificity phosphatase 4)
- DUSP5 (dual specificity phosphatase 5)
- ERBB3 (erb-b2 receptor tyrosine kinase 3)
- ETS2 (ETS proto-oncogene 2, transcription factor)
- FADS1 (fatty acid desaturase 1)
- FADS2 (fatty acid desaturase 2)
- FDFT1 (farnesyl-diphosphate farnesyltransferase 1)
- FDPS (farnesyl diphosphate synthase)
- FHL2 (four and a half LIM domains 2)
- FOXO3 (forkhead box O3)
- GADD45A (growth arrest and DNA damage inducible alpha)
- GALNT7 (polypeptide N-acetylgalactosaminyltransferase 7)
- GDPD5 (glycerophosphodiester phosphodiesterase domain containing 5)
- GPR87 (G protein-coupled receptor 87)
- GRN (granulin precursor)
- HMGCS1 (3-hydroxy-3-methylglutaryl-CoA synthase 1)
- HPGD (15-hydroxyprostaglandin dehydrogenase)
- ICA1 (islet cell autoantigen 1)
- ICAM1 (intercellular adhesion molecule 1)
- IDI1 (isopentenyl-diphosphate delta isomerase 1)
- IDS (iduronate 2-sulfatase)
- IER3 (immediate early response 3)
- IGF2BP3 (insulin like growth factor 2 mRNA binding protein 3)
- IL32 (interleukin 32)
- INSIG1 (insulin induced gene 1)
- KLF6 (KLF transcription factor 6)
- KRT23 (keratin 23)
- LAMB3 (laminin subunit beta 3)
- LAMC2 (laminin subunit gamma 2)
- LDLR (low density lipoprotein receptor)
- LPIN1 (lipin 1)
- MAP1B (microtubule associated protein 1B)
- MAP7 (microtubule associated protein 7)
- MKNK2 (MAPK interacting serine/threonine kinase 2)
- MSMO1 (methylsterol monooxygenase 1)
- NAV2 (neuron navigator 2)
- NFKBIA (NFKB inhibitor alpha)
- NPAS2 (neuronal PAS domain protein 2)
- PERP (p53 apoptosis effector related to PMP22)
- PHLDA2 (pleckstrin homology like domain family A member 2)
- PLPP2 (phospholipid phosphatase 2)
- PRSS23 (serine protease 23)
- PSAP (prosaposin)
- RELB (RELB proto-oncogene, NF-kB subunit)
- RRAGD (Ras related GTP binding D)
- SC5D (sterol-C5-desaturase)
- SCD (stearoyl-CoA desaturase)
- SCGB2A2 (secretoglobin family 2A member 2)
- SEL1L3 (SEL1L family member 3)
- SERPINE2 (serpin family E member 2)
- SLC2A6 (solute carrier family 2 member 6)
- SMAD3 (SMAD family member 3)
- SOX4 (SRY-box transcription factor 4)
- SQLE (squalene epoxidase)
- SQSTM1 (sequestosome 1)
- ST6GALNAC2 (ST6 N-acetylgalactosaminide alpha-2,6-sialyltransferase 2)
- TFPI (tissue factor pathway inhibitor)
- THBS2 (thrombospondin 2)
- TIAM1 (TIAM Rac1 associated GEF 1)
- TIMP1 (TIMP metallopeptidase inhibitor 1)
- TM4SF1 (transmembrane 4 L six family member 1)
- TNFAIP2 (TNF alpha induced protein 2)
- TNFRSF10B (TNF receptor superfamily member 10b)
- TNIP1 (TNFAIP3 interacting protein 1)
- TRIM2 (tripartite motif containing 2)
- TRIM29 (tripartite motif containing 29)
- TSKU (tsukushi, small leucine rich proteoglycan)
- VAT1 (vesicle amine transport 1)
- WDTC1 (WD and tetratricopeptide repeats 1)
- WIPI1 (WD repeat domain, phosphoinositide interacting 1)
- YPEL5 (yippee like 5)

Decreased expression (47):
ANP32E, ASRGL1, ATAD2, BIRC5, BUB1, C6orf62, CA2, CCNA2, CCNE2, CDC25A, CDK1, CENPA, CEP55, CHMP4A, DCXR, DLGAP5, E2F8, EIF1AX, ID1, ITM2A, KIF11, KIF15, KIF18B, KIF23, KIF2C,
MCM10, MKI67, MTHFD1, NCAPD3, NCAPG, NCAPH, NDC80, NHERF1, PBK, PLK1, POLE2, POSTN, RFC3, RRM2, SHCBP1, SMC2, SPC25, SUCLG2, SUV39H1, TMPO, TOP2A, ZWINT

Set: BRD-K10995081_-666_MCF7_24.0_h_10.0_um
